Organism: Homo sapiens
Source: CM4AI KOLF21J CRISPRi Gene Perturbation Atlas, Harmonizome

Up-regulated genes (219):
ABCA1, ABCA12, ABCC12, ABHD5, ACAA2, ACO1, ACTA2, ADRB1, AKAIN1, ANGPTL3, AQP3, ARL14EPL, ARL6IP1, ARL6IP5, ASB17, ASCL2, ATOH1, AXIN2, BIN2, BTN1A1, C11orf91, C18orf63, C1orf162, C1orf210, C2orf66,
CABCOCO1, CALCA, CANX, CCDC27, CCN4, CCN6, CCNO, CD22, CD2AP, CDK5R2, CEP295NL, CFAP210, CHAT, CHIT1, CHRDL2, CHRFAM7A, CHRM4, CHSY1, CIMAP1B, CLEC2L, CLIP4, CNTF, COL25A1, CPSF7, CST3,
CTRC, CYP2J2, CYP4B1, DBX2, DDX43, DEFB107B, DNAAF1, DNAAF8, DPPA3, DRP2, DSG1, DSG3, DUSP19, DYTN, ELOVL3, EMX1, EZHIP, FAM107B, FAM237A, FAM240A, FAM90A26, FIMP1, FLACC1, FOXF1, FOXP3,
FPR1, FSCN2, GALR3, GATM, GDF7, GHRH, GJD2, GLP2R, GNRH2, GOLGA8Q, GPD1, GPRC5A, GPRC6A, GPX6, GRAP, HACD1, HAPLN2, HMGCLL1, HMX3, HNF4A, HSPB2, IBTK, IGFLR1, IL12RB1, ISM2,
ITIH6, KCNA5, KCND3, KCNE1, KCNV1, KLRK1, KRT15, KRT20, LBP, LEO1, LHX2, LRG1, LRRC24, LRRC43, LSP1, MAB21L1, MAEL, MAGEA12, MAP2K1, MARK4, MCUR1, MDH1, MFAP3, MLANA, MMRN2,
MPP4, MS4A14, MUC17, NANOS3, NDUFA2, NFE2L3, NMB, NPIPB15, NR4A3, NTRK1, NUTM2A, OR2AJ1, OR56B1, OXGR1, PAGE2B, PAX6, PCDHGB1, PF4V1, PLA2G12B, PLA2G2F, PNMA6F, POTEI, POU2F2, POU3F3, PRB4,
PTPN22, RAB6D, RAD9B, RERG, RETN, RGPD3, RGS9BP, RPL28, RPL39, RPS12, RPS14, RPS6, RPS7, RSPH10B, SAA1, SACK1C, SCML4, SEPTIN12, SERPINC1, SERTM2, SETD4, SLC17A8, SLC22A16, SLC22A7, SLC30A4,
SMYD1, SPATA31G1, SPICE1, SPIN1, SPP2, SRPX2, STAT4, STMND1, STYXL1, STYXL2, TACR2, TAS2R3, TBPL2, TGFA, TLE4, TLR6, TMED4, TMEM132D, TMSB15C, TNR, TPM4, TRIM63, TRIM69, TSPAN1, TSPO2,
TXNDC17, UBE2R2, UNC13C, UTS2R, VAV1, VCX3B, VSIG10L2, VTCN1, XRCC3, ZC3H12D, ZEB2, ZNF124, ZNF22, ZNF346, ZNF415, ZNF560, ZNF750, ZNF813, ZNF98

Silenced gene: PYCR1
